Organism: Homo sapiens
Source: Harmonizome dataset Carcinogenome Chemical Perturbation Carcinogenicity Signatures
Set type: small molecule perturbation
Association: gene-small molecule perturbation associations by differential expression of gene following small molecule perturbation
Measurement: gene expression by L1000 assay

Increased expression (51):
- UBQLN2 (ubiquilin 2)
- MLLT11 (MLLT11 transcription factor 7 cofactor)
- MCOLN1 (mucolipin TRP cation channel 1)
- HERC6 (HECT and RLD domain containing E3 ubiquitin protein ligase family member 6)
- E2F2 (E2F transcription factor 2)
- KLHL21 (kelch like family member 21)
- RELB (RELB proto-oncogene, NF-kB subunit)
- STK10 (serine/threonine kinase 10)
- ATP11B (ATPase phospholipid transporting 11B (putative))
- BACE2 (beta-secretase 2)
- INPP4B (inositol polyphosphate-4-phosphatase type II B)
- PPARG (peroxisome proliferator activated receptor gamma)
- NOSIP (nitric oxide synthase interacting protein)
- PEX11A (peroxisomal biogenesis factor 11 alpha)
- EVL (Enah/Vasp-like)
- GPATCH8 (G-patch domain containing 8)
- TLR4 (toll like receptor 4)
- RNF144A (ring finger protein 144A)
- COL11A1 (collagen type XI alpha 1 chain)
- GNAI1 (G protein subunit alpha i1)
- SNCA (synuclein alpha)
- TIAM1 (TIAM Rac1 associated GEF 1)
- CLASRP (CLK4 associating serine/arginine rich protein)
- XYLT1 (xylosyltransferase 1)
- DYRK3 (dual specificity tyrosine phosphorylation regulated kinase 3)
- DIPK1A (divergent protein kinase domain 1A)
- TRIM52 (tripartite motif containing 52)
- FBXO46 (F-box protein 46)
- GPER1 (G protein-coupled estrogen receptor 1)
- HOXC10 (homeobox C10)
- RPAP1 (RNA polymerase II associated protein 1)
- SERPINF1 (serpin family F member 1)
- B4GALT3 (beta-1,4-galactosyltransferase 3)
- CARM1 (coactivator associated arginine methyltransferase 1)
- MEST (mesoderm specific transcript)
- IFI6 (interferon alpha inducible protein 6)
- MAN1A1 (mannosidase alpha class 1A member 1)
- DHX8 (DEAH-box helicase 8)
- CYCS (cytochrome c, somatic)
- LAMB3 (laminin subunit beta 3)
- APOD (apolipoprotein D)
- COQ8A (coenzyme Q8A)
- MARCHF8 (membrane associated ring-CH-type finger 8)
- MAP7D1 (MAP7 domain containing 1)
- NOL9 (nucleolar protein 9)
- ALDH1A3 (aldehyde dehydrogenase 1 family member A3)
- PORCN (porcupine O-acyltransferase)
- CHSY1 (chondroitin sulfate synthase 1)
- LIF (LIF interleukin 6 family cytokine)
- LOC124907090 (ankyrin repeat domain-containing protein SOWAHC-like)
- SIPA1 (signal-induced proliferation-associated 1)

Decreased expression (43):
CCNB2, LDHD, KDM3A, POLR2I, MAP7, CDKN1B, CD320, DNAJA3, PSMB8, PCNA, WASHC4, FGFR4, RFC2, BDNF, TBCB, ALDH7A1, RRP12, MAPK13, HLA-DMA, IDO1, PSMB9, ZNF146, NPDC1, GDF15, PODXL,
NTHL1, UNC13B, GALNT15, WDR25, CCNH, STAT1, COX6B1, FAM32A, PLPP3, ABCA3, TCN2, USF2, TMEM147, RASL12, SSNA1, SDHAF1, LTBP1, BRINP2

Gene set: CRCGN011_HEPG2_24H:O22
sulfafurazole 5.0 um perturbation at 24 h in HEPG2 (Carcinogenome)
